Nifedipine-1022 mg/kg in CMC-Rat-Heart-5d
Rattus norvegicus, Enrichr library DrugMatrix

Set type: genes differentially expressed in rat or human cells and tissues after a compound
Resource: https://ntp.niehs.nih.gov/drugmatrix/

Up-regulated or higher (291):
Abcc1, Abcf1, Abhd8, Abi1, Abra, Acat1, Ackr3, Acox1, Acta2, Adamts1, Adprhl1, Alas1, Anxa5, Apoe, Apoo, Arap1, Arfgef1, Arhgap21, Asic3, Atf3, Atp5mc2, Atp5mc3, Atp5pb, Bag3, Bola1,
Bri3, Btg2, Bud31, Bzw2, C17h6orf62-ps1, C1qa, C1qb, C1qc, Cav1, Ccl6, Ccn2, Ccng1, Cd36, Cd63, Cebpd, Chchd3, Chkb, Churc1, Ciapin1, Cidea, Cisd1, Clcc1, Clic4, Clk4, Col4a1,
Col6a1, Cops4, Cox6a2, Cpd, Cpt1b, Cryab, Csrp1, Csrp3, Ctsd, Ctsl, Cx3cl1, Cyp2e1, Dcn, Ddc, Dek, Depp1, Dhrs7c, Dlc1, Dock9, Dsp, Dstn, Egr1, Eif3h, Eif5b-ps1, Enc1,
Enpep, Ets1, Fabp4, Fam111a, Flna, Fmc1, Fos, G0s2, Gabarap, Gbe1, Gdi2, Ghdc, Git1, Gja1, Glul, Gmpr, Gpc1, Gpcpd1, Gpihbp1, Gpnmb, Gsta2, Gstp1, Hadhb, Hectd1, Herpud1,
Hmgn1, Hprt1, Hspb6, Hspb7, Hspb8, Ifngr1, Ifrd1, Ip6k1, Irf2bpl, Itm2c, Ivns1abp, Jam2, Jun, Junb, Katnbl1, Klc1, Klf4, Klf6, Lamb2, Lamp1, Ldhb, Lgals3, Lhfpl6, Lmod2, LOC120101643,
Lrp1, Lsm14a, Ltap1, Luc7l2, Man1c1, Mccc1, Mfn1, Mrfap1, Mrpl18, Mrps5, Mtarc2, Mtus1, Mybpc3, Myh11, Myh9, Mylk3, Myo1b, Nedd4, Nek7, Nfe2l1, Nfe2l2, Niban2, Nisch, Nnt, Npm1,
Numa1, Obscn, P4hb, Parm1, Pbld1, Pccb, Pde4dip, Pdia3, Pdk2, Pdk4, Pdp1, Pecam1, Penk, Per1, Pfdn5, Pgap6, Phlda1, Phldb1, Pitpnb, Plaat3, Plat, Plcg1, Plec, Plin3, Plpbp,
Pmpca, Pnpla2, Pnrc1, Ppfibp1, Ppm1b, Ppp1cb, Ppp1cc, Ppp2r1b, Prdx1, Prdx2, Prodh1, Psma5, Psma6, Ptgr1, Pttg1ip, Rab11fip5, Rack1, Rangrf, Rasa1, Rb1, Rbis, Rbm39, Retreg1, Retsat, RGD1561181,
RGD1564906, Rgs5, Rnaset2, Rpl10, Rpl10a, Rpl12, Rpl23, Rpl32, Rpl39, Rps10, Rps15, Rps17, Rps19, Rps20, Rps3a, Rps6, Rps8, Rpsa, Rsl1d1, RT1-Da, RT1-DMb, S100a4, Samm50, Sat2, Scn1b,
Sdcbp, Sdhb, Secisbp2l, Selenop, Selenow, Serping1, Serpini2, Sesn1, Shank3, Shmt2, Sik1, Slain2, Slc12a7, Slc16a1, Slc2a4, Slc38a2, Slc3a2, Slc4a1ap, Slco2b1, Snrpel1, Snx33, Sod1, Sorbs1, Sparcl1, Spcs3,
Sptbn1, Srsf5, Stau1, Stk10, Sult1a1, Swi5, Tceal9, Tcp11l2, Tfam, Tln1, Tln2, Tmed2, Tmed4, Tmem82, Tnni3, Tns1, Tob2, Tor1aip1, Tprg1l, Trim63, Tsc22d3, Tuba1b, Tubb4b, Tubb5, Txn1,
Txnip, Tyrobp, Ugp2, Use1, Vamp4, Vdac2, Vegfa, Vegfb, Vim, Vps25, Wbp2, Xirp1, Ypel3, Zfp36, Zfp36l2, Zfx

Down-regulated or lower (308):
Abhd18, Acaa2, Acad8, Acadl, Acadm, Acads, Acadvl, Acss2, Acta1, Actn2, Adora3, Afg3l2, Agl, Auh, Akr1a1, Akr1b1, Akt2, Alas2, Aldh6a1, Alkbh3, Amfr, Anapc5, Apln, Araf, Arf4,
Arid2, Arl2bp, Arl8b, Atp1b1, Atp5f1a, Atp5f1c, Atp5f1d, Atp5mc1, Babam2, Banf1, Bckdhb, Bckdk, Bola3, Bpgm, Btbd1, C20h6orf136, C7h8orf82, Ca14, Calm3, Capn15, Casq1, Cavin3, Cd1d1, Cd74, Cdk19,
Chordc1, Chpt1, Chst10, Ckm, Cog2, Col5a1, Col5a3, Col6a3, Copb2, Cops9, Coq7, Cox10, Cox14, Cox5a, Cox7a2l, Cox8b, Crat, Crybb1, Cs, Csde1, Cycs, Dcph1, Dctn5, Ddi2, Dhrs1,
Dhrs11, Dlat, Dnajc15, Dnpep, Doc2g, Dram2, Dyrk2, Eef2, Efr3a, Ehd2, Ehd4, Eif4e2, Eln, Fbxw5, Fhl2, Fth1, Gadd45a, Gamt, Gfm1, Glod5, Guk1, Gypc, Hacd1, Hadh, Hcfc1r1,
Hhatl, Hibadh, Higd2a, Hmga2, Hrc, Hrg, Hspa5, Hspa8, Hspb3, Ibsp, Idh3a, Igfbp5, Immt, Inha, Inpp5a, Iqsec2, Irf9, Isg20l1, Itgb1bp2, Ivd, Kcnk2, Kcnt1, Kgd4, Khk, Kiaa1191,
Klhl41, Kmt2b, Lage3, Lamtor1, Lamtor2, Laptm4b, Larp4b, Ldha, Ldhal1, Ldhd, Lgals1, Lgals3bp, Lias, LOC690109, Ltbp4, Lynx1, Macrod1, Maged2, Manf, Mbd3, Mcee, Mdh1, Mdh2, Me3, Mfap5,
Mfn2, Mgat3, Micos10, Mims1, Mmp15, Mpc1, Mpnd, Mrpl15, Mrpl16, Mrpl17, Mrpl28, Mrpl41, Mrpl42, Mrpl43, Mrpl9, Mrps12, Mrps14, Mrps16, Mrps24, Mrps25, Mrps28, Mrps30, Mrps7, Mrps9, Msrb1,
Mtch2, Myadm, Myl3, Nap1l4, Napa, Ndufa10l1, Ndufa3, Ndufaf8, Ndufb10, Ndufb5, Ndufb8, Ndufs2, Ndufs6, Ndufs7, Ndufv2, Nedd8, Ngdn, Nlgn2, Nptxr, Nrep, Ntmt1, Nudt4, Oxa1l, Pabir1, Palm2akap2,
Park7, Pcsk6, Pdlim1, Pdlim3, Pdlim4, Pecr, Pgam1, Pgk1, Pgp, Pkdcc, Pklr, Pla2g5, Plekhf1, Pmm2, Pmvk, Popdc2, Ppa1, Ppif, Ppp1r14c, Ppp1r18, Ppp2ca, Prph, Psma4, Psmb3, Psmb7,
Psme1, Psme2, Ptgis, Ptgr2, Pth2r, Ptpn11, Pxmp2, Pxmp4, Rab3a, Rbpms2, Rexo2, RGD1561117, Rhot1, Rnf10, Rnf114, Rnps1, Rock2, Rpl6, Rrad, Rtl8a, Rtn2, S100a16, Scoc, Sert1, Sh3bgr,
Shb, Slc25a4, Smad5, Smap2, Smtn, Snrnp27, Snw1, Snx3, Sod2, Sparc, Spink8, Ssr2, Stx17, Sub1, Suclg1, Sugp2, Tacr1, Taldo1, Tardbp, Tbce, Tcea3, Tcp1, Tfrc, Tigar, Timm21,
Tle5, Tmcc2, Tmem134, Tmem147, Tmem14c, Tmem38a, Tmem41a, Tmem50b, Tmem65, Tnni3k, Tomm22, Tpm1, Tppp3, Trex1, Tsc22d4, Tspan3, Ttc1, Ube2b, Ubl3, Ucp2, Uqcc2, Uqcrc2, Uqcrh, Usp5, Vdac3,
Vps29, Vps51, Wdr1, Wdr83os, Wls, Wsb2, Ybx3, Zeb1
